Organism: Homo sapiens
Source: CM4AI KOLF21J CRISPRi Gene Perturbation Atlas, Harmonizome

Up-regulated genes (232):
ABHD17B, RAX, CACNA1C, GLYATL1B, NLRP8, FADS6, TAS2R43, ANGPTL4, KDR, SMIM32, CFC1, USP10, ZNF585A, SIGLEC11, NXPE1, HES2, SELP, RTL4, SLC9A4, COL22A1, TREML1, NT5C1B, PIWIL1, PSKH2, CLEC4G,
TEX55, CD300LF, PDIA3, CCDC126, LINGO1, KIF4B, MX2, SEPTIN12, PBOV1, SYNGR4, OR10A6, ZCCHC10, MEOX2, CCDC157, CD53, SPATA1, NANOS2, CERS3, BMP3, PLA2G2C, PLA2G5, DOK6, SLC17A3, LMOD3, TPSD1,
KLHDC7B, SAG, CRK, LTB4R2, UBE4B, SLC22A14, FAM90A26, PFDN6, CLEC6A, DPPA3, C20orf144, FAM89B, DSC1, PTH1R, TUBA3E, PCDHGB5, C11orf42, CYSLTR1, COQ10A, LGALS4, SLC6A13, SQOR, IL5, MCM7, MAPK11,
C19orf67, FBXO43, CACNA1A, TSSK4, IMMP2L, ZNF765, ACSM4, FES, MS4A5, LORICRIN, ZHX1, C8orf89, IRAG2, MAP3K10, FAM43B, MAB21L3, HSD17B13, ANKRD34A, APOBEC1, MS4A15, POTEI, GSTA4, CSNK2A3, BTNL9, HCN2,
AGXT2, KCNJ1, CPO, ALS2CL, HMOX1, EXO1, HMGB4, TFEC, SPMIP10, AP2A1, OR10G8, ORC5, TXNDC2, PPEF2, DPM3, CD28, RFPL2, PPP1R3G, ARHGAP36, ARHGEF9, PRAF2, IL40, OC90, PCDHGA12, FSCN1,
DENND5A, PNLIPRP2, MBOAT4, COPS4, USP4, MARCHF2, FGF16, UBQLN3, SAP30BP, ZNF503, PIK3R6, KCNG3, TLR7, LIAS, OR13A1, ANP32A, SHISA8, OR51A7, NMUR2, ENTPD8, TXNDC8, CD180, SYNE1, PCDHGA3, CRYBB2,
FCGR2A, SERPINB5, GPR85, OAS3, SPRR2E, APOF, PTGFR, H3C14, TMPRSS12, TAS2R10, LTF, TNFRSF6B, INPP5E, PHTF2, LMX1A, BTBD19, RGS21, MMRN1, TBX20, DLK1, C1GALT1C1L, ASCL1, TPBGL, AFTPH, PACRG,
SLC5A7, CFHR3, TEKT2, EGR1, SCG2, AKR7A3, TAS2R50, RGL4, CFTR, TESK1, CXorf58, ZNF648, OR2D2, BNIP5, POLRMT, HSPB9, PADI4, HLA-DQA2, FAM81A, S100Z, OXGR1, CDK2AP2, MEST, B4GALNT2, CCDC116,
COL20A1, CD69, TCP11X2, ACER1, STAU1, RAET1G, NUTM2B, SPDYE11, BTD, SBSN, NYX, MAB21L1, CACNA1S, GNA15, DAAM1, ACOT1, SLC12A3, MAP3K2, DCAF12L2, LIX1, RNF34, TMEM176B, PTK6, OR5H2, XCL1,
URAD, RTL9, SLC44A2, IFT22, ST18, PTPRC, FAM234A

Silenced gene: UHMK1
